Organism: Homo sapiens
Source: Enrichr library LINCS L1000 Chem Pert
Set type: genes differentially expressed after treatment with a drug or compound
Resource: https://clue.io/

Up-regulated or higher (113):
- APOE (apolipoprotein E)
- ESD (esterase D)
- CFH (complement factor H)
- MPIG6B (megakaryocyte and platelet inhibitory receptor G6b)
- GRM5 (glutamate metabotropic receptor 5)
- BIRC2 (baculoviral IAP repeat containing 2)
- TMEM97 (transmembrane protein 97)
- HSD17B11 (hydroxysteroid 17-beta dehydrogenase 11)
- TM9SF2 (transmembrane 9 superfamily member 2)
- ERG (ETS transcription factor ERG)
- PPP6R1 (protein phosphatase 6 regulatory subunit 1)
- AKT1 (AKT serine/threonine kinase 1)
- TBXA2R (thromboxane A2 receptor)
- CRLF1 (cytokine receptor like factor 1)
- OLFML2B (olfactomedin like 2B)
- ASB4 (ankyrin repeat and SOCS box containing 4)
- WSB1 (WD repeat and SOCS box containing 1)
- ZC3H7B (zinc finger CCCH-type containing 7B)
- AP2S1 (adaptor related protein complex 2 subunit sigma 1)
- BIRC3 (baculoviral IAP repeat containing 3)
- BAP1 (BRCA1 associated deubiquitinase 1)
- TMEM230 (transmembrane protein 230)
- CYP2W1 (cytochrome P450 family 2 subfamily W member 1)
- PKP3 (plakophilin 3)
- NEMP1 (nuclear envelope integral membrane protein 1)
- ARHGEF15 (Rho guanine nucleotide exchange factor 15)
- APMAP (adipocyte plasma membrane associated protein)
- ITSN1 (intersectin 1)
- NABP1 (nucleic acid binding protein 1)
- IGFBP1 (insulin like growth factor binding protein 1)
- AURKB (aurora kinase B)
- HNRNPAB (heterogeneous nuclear ribonucleoprotein A/B)
- CTRB2 (chymotrypsinogen B2)
- GTF2H3 (general transcription factor IIH subunit 3)
- CDC25B (cell division cycle 25B)
- VWA7 (von Willebrand factor A domain containing 7)
- NKAPD1 (NKAP domain containing 1)
- UBE2C (ubiquitin conjugating enzyme E2 C)
- JPT2 (Jupiter microtubule associated homolog 2)
- CORO1A (coronin 1A)
- DNAI7 (dynein axonemal intermediate chain 7)
- ERLIN1 (ER lipid raft associated 1)
- GRK6 (G protein-coupled receptor kinase 6)
- CPD (carboxypeptidase D)
- PLCE1 (phospholipase C epsilon 1)
- CYP2R1 (cytochrome P450 family 2 subfamily R member 1)
- FAM149B1 (family with sequence similarity 149 member B1)
- NFATC3 (nuclear factor of activated T cells 3)
- FAIM (Fas apoptotic inhibitory molecule)
- ADH5 (alcohol dehydrogenase 5 (class III), chi polypeptide)
- GTF2F1 (general transcription factor IIF subunit 1)
- NOX4 (NADPH oxidase 4)
- CEP72 (centrosomal protein 72)
- ITGB3BP (integrin subunit beta 3 binding protein)
- CALU (calumenin)
- CDKN2D (cyclin dependent kinase inhibitor 2D)
- DPT (dermatopontin)
- SNCA (synuclein alpha)
- DPM2 (dolichyl-phosphate mannosyltransferase subunit 2, regulatory)
- PPIL2 (peptidylprolyl isomerase like 2)
- PRCP (prolylcarboxypeptidase)
- GOLGA1 (golgin A1)
- DCAF11 (DDB1 and CUL4 associated factor 11)
- TMEM106C (transmembrane protein 106C)
- REX1BD (required for excision 1-B domain containing)
- EPOR (erythropoietin receptor)
- COCH (cochlin)
- P4HTM (prolyl 4-hydroxylase, transmembrane)
- ANKRA2 (ankyrin repeat family A member 2)
- NPAS2 (neuronal PAS domain protein 2)
- C11orf71 (chromosome 11 open reading frame 71)
- ADAM11 (ADAM metallopeptidase domain 11)
- AKR1B1 (aldo-keto reductase family 1 member B)
- HIP1R (huntingtin interacting protein 1 related)
- NUP188 (nucleoporin 188)
- SLC27A3 (solute carrier family 27 member 3)
- AKR1C2 (aldo-keto reductase family 1 member C2)
- TRAPPC3 (trafficking protein particle complex subunit 3)
- SORBS3 (sorbin and SH3 domain containing 3)
- ESR1 (estrogen receptor 1)
- UBQLN2 (ubiquilin 2)
- NEBL (nebulette)
- CLN5 (CLN5 lysosomal BMP synthase)
- AK2 (adenylate kinase 2)
- EDEM3 (ER degradation enhancing alpha-mannosidase like protein 3)
- ATP2B1 (ATPase plasma membrane Ca2+ transporting 1)
- SPAG7 (sperm associated antigen 7)
- LAP3 (leucine aminopeptidase 3)
- FGA (fibrinogen alpha chain)
- DNAH3 (dynein axonemal heavy chain 3)
- VAV3 (vav guanine nucleotide exchange factor 3)
- ARHGAP19 (Rho GTPase activating protein 19)
- CDHR1 (cadherin related family member 1)
- CNKSR1 (connector enhancer of kinase suppressor of Ras 1)
- IVNS1ABP (influenza virus NS1A binding protein)
- PSMD9 (proteasome 26S subunit, non-ATPase 9)
- ANKMY1 (ankyrin repeat and MYND domain containing 1)
- DNMT3L (DNA methyltransferase 3 like)
- HIGD2A (HIG1 hypoxia inducible domain family member 2A)
- SIRT3 (sirtuin 3)
- STIMATE (STIM activating enhancer)
- PAX4 (paired box 4)
- PSIP1 (PC4 and SRSF1 interacting protein 1)
- CD300A (CD300a molecule)
- ATP11A (ATPase phospholipid transporting 11A)
- ITPR1 (inositol 1,4,5-trisphosphate receptor type 1)
- CACNG5 (calcium voltage-gated channel auxiliary subunit gamma 5)
- ADCYAP1 (adenylate cyclase activating polypeptide 1)
- ADCY2 (adenylate cyclase 2)
- FSTL3 (follistatin like 3)
- CCDC25 (coiled-coil domain containing 25)
- ASIC2 (acid sensing ion channel subunit 2)
- HLA-DRA (major histocompatibility complex, class II, DR alpha)

Down-regulated or lower (94):
- GABPB1 (GA binding protein transcription factor subunit beta 1)
- CAPNS1 (calpain small subunit 1)
- KDSR (3-ketodihydrosphingosine reductase)
- DGKA (diacylglycerol kinase alpha)
- CENPA (centromere protein A)
- UBE3B (ubiquitin protein ligase E3B)
- NRAS (NRAS proto-oncogene, GTPase)
- GNG10 (G protein subunit gamma 10)
- AURKA (aurora kinase A)
- CETN3 (centrin 3)
- ZMYM2 (zinc finger MYM-type containing 2)
- C2CD2 (C2 calcium dependent domain containing 2)
- FCGR2C (Fc gamma receptor IIc (gene/pseudogene))
- ASB1 (ankyrin repeat and SOCS box containing 1)
- GNAL (G protein subunit alpha L)
- DEGS1 (delta 4-desaturase, sphingolipid 1)
- CD7 (CD7 molecule)
- TCEA2 (transcription elongation factor A2)
- CEP68 (centrosomal protein 68)
- CRB1 (crumbs cell polarity complex component 1)
- CPOX (coproporphyrinogen oxidase)
- NPC1 (NPC intracellular cholesterol transporter 1)
- CDK9 (cyclin dependent kinase 9)
- FKBP1A (FKBP prolyl isomerase 1A)
- GBP1 (guanylate binding protein 1)
- EFNA4 (ephrin A4)
- CAPRIN1 (cell cycle associated protein 1)
- PAICS (phosphoribosylaminoimidazole carboxylase and phosphoribosylaminoimidazolesuccinocarboxamide synthase)
- ATG2B (autophagy related 2B)
- HACD3 (3-hydroxyacyl-CoA dehydratase 3)
- ZC2HC1C (zinc finger C2HC-type containing 1C)
- APBA2 (amyloid beta precursor protein binding family A member 2)
- AP2B1 (adaptor related protein complex 2 subunit beta 1)
- ELF4 (E74 like ETS transcription factor 4)
- GIPC1 (GIPC PDZ domain containing family member 1)
- LPGAT1 (lysophosphatidylglycerol acyltransferase 1)
- FOXK2 (forkhead box K2)
- ZNF862 (zinc finger protein 862)
- EPRS1 (glutamyl-prolyl-tRNA synthetase 1)
- CAPN2 (calpain 2)
- CABIN1 (calcineurin binding protein 1)
- CD86 (CD86 molecule)
- FBP2 (fructose-bisphosphatase 2)
- TIMM9 (translocase of inner mitochondrial membrane 9)
- TMEM242 (transmembrane protein 242)
- ADCY1 (adenylate cyclase 1)
- FBN1 (fibrillin 1)
- STAT5B (signal transducer and activator of transcription 5B)
- FOXG1 (forkhead box G1)
- FLNB (filamin B)
- NRIP1 (nuclear receptor interacting protein 1)
- BDH1 (3-hydroxybutyrate dehydrogenase 1)
- HSF1 (heat shock transcription factor 1)
- KCNK15 (potassium two pore domain channel subfamily K member 15)
- GNB1 (G protein subunit beta 1)
- GAD1 (glutamate decarboxylase 1)
- GFI1B (growth factor independent 1B transcriptional repressor)
- BMP1 (bone morphogenetic protein 1)
- UBE3C (ubiquitin protein ligase E3C)
- EML3 (EMAP like 3)
- ABHD2 (abhydrolase domain containing 2, acylglycerol lipase)
- ABHD17A (abhydrolase domain containing 17A, depalmitoylase)
- ELAVL1 (ELAV like RNA binding protein 1)
- ARFIP1 (ARF interacting protein 1)
- CCL5 (C-C motif chemokine ligand 5)
- TRIB1 (tribbles pseudokinase 1)
- FLII (FLII actin remodeling protein)
- OXCT1 (3-oxoacid CoA-transferase 1)
- TIMM17B (translocase of inner mitochondrial membrane 17B)
- AKR7A3 (aldo-keto reductase family 7 member A3)
- GRK3 (G protein-coupled receptor kinase 3)
- BAD (BCL2 associated agonist of cell death)
- GRB14 (growth factor receptor bound protein 14)
- EIF3K (eukaryotic translation initiation factor 3 subunit K)
- ITCH (itchy E3 ubiquitin protein ligase)
- PRKACA (protein kinase cAMP-activated catalytic subunit alpha)
- IKBKB (inhibitor of nuclear factor kappa B kinase subunit beta)
- DPP6 (dipeptidyl peptidase like 6)
- KEAP1 (kelch like ECH associated protein 1)
- GP1BA (glycoprotein Ib platelet subunit alpha)
- LINC00652 (long independently transcribed non-coding RNA 652)
- ATG4B (autophagy related 4B cysteine peptidase)
- GABBR1 (gamma-aminobutyric acid type B receptor subunit 1)
- ETV4 (ETS variant transcription factor 4)
- LYRM1 (LYR motif containing 1)
- CANT1 (calcium activated nucleotidase 1)
- NUP133 (nucleoporin 133)
- DICER1 (dicer 1, ribonuclease III)
- GRAMD4 (GRAM domain containing 4)
- SLF2 (SMC5/6 complex localization factor 2)
- ASAP3 (ArfGAP with SH3 domain, ankyrin repeat and PH domain 3)
- KYAT3 (kynurenine aminotransferase 3)
- ADAM5 (ADAM metallopeptidase domain 5 (pseudogene))
- CTAG2 (cancer/testis antigen 2)

Gene set: CPC008 PC3 24H-vu0410183-2-10.0
